Organism: Mus musculus
Source: Enrichr library TF Perturbations Followed by Expression
Set type: genes differentially expressed after knockdown, knockout, mutation or overexpression of the named gene
Resource: http://www.ncbi.nlm.nih.gov/geo/

Up-regulated or higher (185):
Abi3bp, Adamts20, Adgrb3, Agtr2, Anxa1, Anxa5, Aplp1, Apoa4, Arhgap33, Arsj, Asic3, Avil, B4galnt4, Cadm1, Cadps, Camk2d, Ccl11, Cenpe, Chgb, Chodl, Chst9, Cldn22, Cldn23, Cltrn, Cntn1,
Cntn6, Col1a1, Col5a1, Col6a3, Col8a2, Cpne4, CSF2RBP1, Ctnnd2, Cyth4, Dhdh, Dkk2, Dlx5, Dmp1, Dner, Dpp10, Dpt, Dse, Ecel1, Efnb3, Egfl6, Egr1, Egr2, Elavl2, Elavl4, Eno2,
Entpd3, Ephb1, Ercc6, F13a1, Fabp4, Fam20a, Fap, Fbxo32, Fgf12, Fkbp1b, Foxd1, Foxg1, Fras1, Frmd3, Fut9, Gap43, Gask1b, Gatm, Gcg, Rgs16, Gdf10, Gnaz, Gpc3, Grip1, H2bc27,
Hey2, Hhatl, Hs3st4, Ibsp, Icam1, Id4, Igsf1, Il1rapl2, Isl1, Itgb8, Kcna1, Kcnk2, Kctd8, Khdrbs3, Kif20a, Lrfn5, Lrp11, Lrrtm4, Ly6e, Ly86, Malat1, Ebf3, Mapt, Matn2, Mex3b,
Mki67, Mmp13, Mmp9, Mpz, Muc15, Myl1, Nap1l2, Nap1l5, Ndrg4, Nefh, Nefl, Nefm, Nfe2, Npl, Nrn1, Oc90, Omd, Osr1, Otog, Pcdha2, Pcdhb9, Pcp4, Pdgfc, Phex, Pirt,
Pmp2, Pnpla3, Postn, Ppfia2, Ppp1r1c, Ppwd1, Mbp, Prph, Prx, Ptprz1, Pmp22, Rab39b, Rab6b, Rbfox1, Rbm46, Resp18, Rgs7, Rassf4, RNU7-1, Rtn1, Rundc3b, S100a6, Sall2, Scg3, Scg5,
Scn10a, Scn11a, Sgpp2, Slc17a6, Slitrk1, Slitrk4, Smarca1, Snap25, Sox2, Spns2, Ssc4d, Stmn2, Strip2, Tac1, Tecta, Tectb, Tent5a, Thbs4, Thsd7a, Tll2, Tmprss5, Tmtc2, Tnc, Tppp3, Tspan8,
Ttc9, Ttr, Tubb3, Tulp2, Twist1, Uchl1, Ush1c, Vat1l, Vgll3, Xist

Down-regulated or lower (333):
Abca1 Abcc4 Abtb3 Acbd6 Ackr3 Acot1 Acot13 Actn1 Adamtsl4 Add2 Add3 Adgrl4 Adm Ahsp Aif1l Aifm3 Ak3 Akt1 Alas2 Alb Aldh1a2 Aldh3a1 Ampd3 Ano8 Anxa8
Apod Apoe Arhgap29 Arl15 Arsi Artn Atp13a4 Atp13a5 Atp1a1 Atp1b2 Atp2c2 Atp6v0a4 Atp8b1 Bhlhe40 Bhmt Bmp5 Bmp6 Bmp7 Brap Bsnd Cacnb2 Calca Ccdc3 Ccdc85b Cd55
Cd9 Cd99 Cdkl1 Cdkn1c Cds1 Ceacam1 Cebpb Cenpv Chchd10 Chp2 Chpt1 Chrdl1 Cited4 Clcnka Clcnkb Cldn11 Cldn5 Clic3 Cmbl Col15a1 Col18a1 Comp Cox7a1 COX8BP Cpt1b
Crhbp Ctxn3 Dach2 Dapk3 Dapl1 Dbp Dclk1 Dct Ddit4 Ddx3y Degs2 Dnase1 Dnm1 Drap1 Dsg2 Dsp Dusp1 Dusp10 Dusp4 Ehd3 Lbp Eif5a2 Elovl7 Enah Eno1
Enpep Entpd2 Ephx1 Eppk1 Etnppl F3 Fabp3 Fads6 Faf1 Fam171a2 Fat2 Fbp1 Fgfrl1 Fhdc1 Frk G0s2 Galnt18 Gas6 Gchfr Gfra1 Gfra4 Gjb2 Gjb6 Glrx5 Glul
Got1 Gpr143 Gpx3 Grm4 Gsc Gsn Gsta1 Gsta2 Gsta4 Gucy1b1 H2bc4 H4c8 Hccs Hebp1 Hes1 Heyl Higd1b Hmgcs2 Hmx2 Hmx3 Hpse Hras Hs3st6 Hsbp1l1 Hsd17b11
Hsdl2 Hspa4l Ifi27 Ifitm1 Igf1 Imp3 Igfbp2 Igfbp3 Itgb5 Itih2 Itih5 Kcne1 Kcnj10 Kcnj13 Kcnk1 Kcnn4 Kcnq1 Kcnq1ot1 Kif26a Klf2 Klf4 Klf5 Krt7 Krt79 Lims2
Lmntd1 Lrrc26 Lrrc4b Lrrc8d Mal Maob Map3k6 MARC2 Max Mbd2 Mbtps1 Mcam Mcee Mcl1 Mcoln3 Hgf Met Mitf Mlana Mrgprf Mt3 Mtch1 Mxi1 Myo5c Myot Myzap
Nabp1 Neat1 Nfe2l3 Nipal1 Nkain4 Npb Nt5c3 Ntn5 Nudt4 Ocln Padi1 Pcsk6 Perp Pfkfb3 Pfkp Pgam2 Pglyrp1 Phyh Pkp1 Pla2g7 Plaat3 Plekhh1 Plet1 Plvap Pmel
Podxl2 Polr2k Pou3f3 Ppargc1a Ppp1r1b Ppp2r2c Prelid3b Prnp Ptgds Ptger3 Ptges2 Ptpmt1 Ptprs Qpct Rab20 Rab24 Rab37 Ramp2 Rasgef1c Rasip1 Rbpms Retreg1 Rlbp1 Rnase1 Rnase4
Rnf152 Rnf222 Rras2 Rspo3 S100b Scand1 Scn4b Scn5a Selenbp1 Septin4 Septin6 Spp1 Shb Shf Slc12a2 Slc13a4 Slc18a2 Slc2a13 Slc31a1 Slc34a3 Slc38a5 Slc39a8 Slc41a1 Slc41a3 Slc45a2
Slc52a3 Slc6a4 Slit3 Smim5 Sostdc1 Sox18 Spint2 Srgn Srsf2 Ssbp4 Stac Stambpl1 Stard10 Stk39 Sulf1 Sytl2 Tacr3 Tbx2 Tgoln2 Them5 Tinagl1 Tle5 Tlr3 Tm4sf5 Tmcc3
Tmem117 Tmem45b Tmem61 Tmigd1 Tnfrsf21 Tnfsf13 Tob1 Traf3ip3 Trim32 Trim44 Trim47 Trim8 Trpm1 Tsc22d2 Tspan15 Tspan5 Tspo Ttc39c Tuba4a Tyr Ube2m Vdr Vegfa Vegfb Vtn
Wfdc2 Wnk4 Yrdc Zfp36l2 Zfpm1 Zic5 Znrf2

Set: ESRRB MUT MOUSE GSE8434 CREEDSID GENE 1047
Study: GSE8434
